Organism: Homo sapiens
Source: Harmonizome dataset CMAP Signatures of Differentially Expressed Genes for Small Molecules
Set type: small molecule perturbation
Association: gene-small molecule associations by differential expression of gene following small molecule perturbation
Measurement: gene expression by microarray

Increased expression (100):
- ISG20 (interferon stimulated exonuclease gene 20)
- SPAG8 (sperm associated antigen 8)
- CD59 (CD59 molecule (CD59 blood group))
- CHAC1 (ChaC glutathione specific gamma-glutamylcyclotransferase 1)
- CPD (carboxypeptidase D)
- ETS2 (ETS proto-oncogene 2, transcription factor)
- CCNG2 (cyclin G2)
- EGR1 (early growth response 1)
- PLAUR (plasminogen activator, urokinase receptor)
- CLCF1 (cardiotrophin like cytokine factor 1)
- MUL1 (mitochondrial E3 ubiquitin protein ligase 1)
- SUGP2 (SURP and G-patch domain containing 2)
- ELF4 (E74 like ETS transcription factor 4)
- CD6 (CD6 molecule)
- WIPI1 (WD repeat domain, phosphoinositide interacting 1)
- ABCA5 (ATP binding cassette subfamily A member 5)
- PNRC1 (proline rich nuclear receptor coactivator 1)
- CAPN15 (calpain 15)
- NFKB2 (nuclear factor kappa B subunit 2)
- GADD45A (growth arrest and DNA damage inducible alpha)
- SLC33A1 (solute carrier family 33 member 1)
- FADS1 (fatty acid desaturase 1)
- LPIN1 (lipin 1)
- INSIG1 (insulin induced gene 1)
- CGA (glycoprotein hormones, alpha polypeptide)
- RAB5B (RAB5B, member RAS oncogene family)
- PHLDA1 (pleckstrin homology like domain family A member 1)
- HMOX1 (heme oxygenase 1)
- HBP1 (HMG-box transcription factor 1)
- HERPUD1 (homocysteine inducible ER protein with ubiquitin like domain 1)
- PHC3 (polyhomeotic homolog 3)
- DNAJC12 (DnaJ heat shock protein family (Hsp40) member C12)
- SUGP1 (SURP and G-patch domain containing 1)
- RPLP2 (ribosomal protein lateral stalk subunit P2)
- HMGCS1 (3-hydroxy-3-methylglutaryl-CoA synthase 1)
- ZMYM5 (zinc finger MYM-type containing 5)
- MVK (mevalonate kinase)
- TOP3A (DNA topoisomerase III alpha)
- ATF3 (activating transcription factor 3)
- PMAIP1 (phorbol-12-myristate-13-acetate-induced protein 1)
- ICAM1 (intercellular adhesion molecule 1)
- MAP4K5 (mitogen-activated protein kinase kinase kinase kinase 5)
- DDIT3 (DNA damage inducible transcript 3)
- ZCWPW1 (zinc finger CW-type and PWWP domain containing 1)
- MIR22HG (MIR22 host gene)
- DSPP (dentin sialophosphoprotein)
- ATG13 (autophagy related 13)
- DDIT4 (DNA damage inducible transcript 4)
- ASPH (aspartate beta-hydroxylase)
- EHMT2 (euchromatic histone lysine methyltransferase 2)
- JUN (Jun proto-oncogene, AP-1 transcription factor subunit)
- DNAJB9 (DnaJ heat shock protein family (Hsp40) member B9)
- BHLHE40 (basic helix-loop-helix family member e40)
- SPG21 (SPG21 abhydrolase domain containing, maspardin)
- JUND (JunD proto-oncogene, AP-1 transcription factor subunit)
- SMAD3 (SMAD family member 3)
- RPGR (retinitis pigmentosa GTPase regulator)
- SLC7A11 (solute carrier family 7 member 11)
- SAT1 (spermidine/spermine N1-acetyltransferase 1)
- LINC00339 (long independently transcribed non-coding RNA 339)
- UBXN6 (UBX domain protein 6)
- CLK1 (CDC like kinase 1)
- KIZ (kizuna centrosomal protein)
- ATP9A (ATPase phospholipid transporting 9A)
- LRIG1 (leucine rich repeats and immunoglobulin like domains 1)
- AKR1C1 (aldo-keto reductase family 1 member C1)
- TRIM2 (tripartite motif containing 2)
- GEM (GTP binding protein overexpressed in skeletal muscle)
- CD44 (CD44 molecule (IN blood group))
- USP36 (ubiquitin specific peptidase 36)
- RAB8B (RAB8B, member RAS oncogene family)
- AKR1C2 (aldo-keto reductase family 1 member C2)
- MAFF (MAF bZIP transcription factor F)
- IRS2 (insulin receptor substrate 2)
- RXRB (retinoid X receptor beta)
- DSE (dermatan sulfate epimerase)
- PPP1R15A (protein phosphatase 1 regulatory subunit 15A)
- AQP3 (aquaporin 3 (Gill blood group))
- SLC7A1 (solute carrier family 7 member 1)
- APAF1 (apoptotic peptidase activating factor 1)
- UBE2D1 (ubiquitin conjugating enzyme E2 D1)
- HMGCR (3-hydroxy-3-methylglutaryl-CoA reductase)
- FKBP14 (FKBP prolyl isomerase 14)
- KCNF1 (potassium voltage-gated channel modifier subfamily F member 1)
- LRRC40 (leucine rich repeat containing 40)
- STEEP1 (STING1 ER exit protein 1)
- ATXN3 (ataxin 3)
- DUSP4 (dual specificity phosphatase 4)
- FYN (FYN proto-oncogene, Src family tyrosine kinase)
- MAFG (MAF bZIP transcription factor G)
- KLHL24 (kelch like family member 24)
- SOX9 (SRY-box transcription factor 9)
- LDLR (low density lipoprotein receptor)
- MSMO1 (methylsterol monooxygenase 1)
- CCPG1 (cell cycle progression 1)
- PLPP3 (phospholipid phosphatase 3)
- MTCL1 (microtubule crosslinking factor 1)
- MLLT10 (MLLT10 histone lysine methyltransferase DOT1L cofactor)
- ARFGAP3 (ARF GTPase activating protein 3)
- ATF2 (activating transcription factor 2)

Decreased expression (100):
AKIP1, AMIGO2, APIP, ARHGAP11A, ASH2L, BMS1, BRD9, BRINP3, C1orf115, C3orf52, CBR4, CCDC91, CCNE1, CDT1, CEP83, CEPT1, CPOX, CTPS1, CTSV, CWF19L1, DBNDD1, DCK, DHDDS, DIP2A, DNAJC17,
ECHDC3, EPS8L2, EYA2, FAM86B1, FOXC1, GATC, GDPD3, GHR, GRB2, GRWD1, HEATR3, ICE2, JADE3, KLHL21, LSM2, MAP6D1, MGAT4A, MINDY3, MINPP1, MIS18BP1, MMUT, MOCS3, MRM3, MSRA, MT1HL1,
NABP2, NAGPA, NCAPD3, NCSTN, NDUFA7, NFS1, NPY1R, NSMF, NT5DC2, OXSR1, P2RY6, PAGR1, PCYOX1, PEX12, PGCKA1, PHACTR4, POLE, POLR3B, PRMT7, RINT1, RIOX1, RTF1, SAV1, SCAP, SLC2A10,
SMARCAL1, SMG9, SPAG1, SPANXC, SUMO4, TCTA, TET3, TGS1, THEM6, TIMM17B, TMEM132A, TMEM168, TMEM268, TOR3A, TRAF5, TRIOBP, TTC27, TTC31, USP5, UTP20, WDR18, WDR43, WDR46, ZNF33B, ZNF83

Gene list: fluphenazine-1075
